Organism: Homo sapiens
Source: CM4AI KOLF21J CRISPRi Gene Perturbation Atlas, Harmonizome

Up-regulated genes (208):
ABCB11, ABCG5, ACOT1, ACTN1, AKAIN1, ALB, ANGPTL6, ANKRD23, ANKRD33, ANKRD34A, ANKRD62, APOC4, APOL6, APRT, ARFGAP1, ASAH2, ATP2B4, ATP6V1B2, BOD1L1, BUD31, C11orf87, C4orf54, C6, C7orf33, CA5A,
CCDC13, CCDC190, CCDC197, CCDC198, CCNT1, CCR7, CD300LG, CDH5, CEACAM8, CFC1, CHRNA10, CLDN9, CLEC6A, CLEC9A, CLIC5, COA3, COL6A5, CRYBB1, CSTB, CTRB1, CUL1, CXCR2, DDO, DHH, DIRAS2,
DTL, ELOVL3, EMC8, EPGN, FAM153A, FATE1, FBXO45, FCER2, FJX1, FOXJ1, GARIN6, GATA1, GATA3, GBP2, GDNF, GJB3, GNG8, GOLGA7B, GOLGA8O, GRXCR2, GSC2, GSG1, GSTT4, HHLA2, HLX,
HORMAD1, HRH2, IL17RE, IL32, INTS10, IRX5, ISL2, ITGAD, IZUMO3, JCAD, JCHAIN, KCNJ9, KCNT1, KHDC1L, KRT15, KRT17, KRTAP12-2, KY, LITAFD, LMX1A, LTK, LVRN, LY6S, LZTS2, MAL,
MAP9, MIOX, MORC1, MS4A12, MS4A4E, MUCL3, NANOS3, NAT14, NAXE, NCKAP1L, NKX6-3, NOX3, NOXA1, NPFFR1, NTRK1, NTSR2, ODAPH, OLIG3, OR2A25, OR2H1, OR52E5, OR52H1, OR52N1, OR5A2, OR7D2,
PATE1, PCDH20, PCDHB11, PCDHGB4, PDE6C, PDLIM7, PEAR1, PENK, PIH1D2, PIWIL2, PNLIPRP2, PON1, POU4F1, PPIL3, PRPH, PRR15L, PRR4, PRRT1B, PRRT2, PRSS55, PTGER2, PTPRC, RAB44, RASGRP3, RCVRN,
RFC3, RGS7BP, SAPCD1, SCIN, SCN10A, SCN4A, SCRT1, SDHB, SDR9C7, SGCA, SLC25A31, SLC4A1, SLC6A4, SLC9A3, SMLR1, SMYD1, SP6, SPATA31G1, SPATA31H1, ST7L, STMN4, STRIT1, SULT1A3, SYCP2, TBX4,
TEX101, THBD, THPO, TMC2, TMEM191B, TMOD4, TMPRSS12, TMPRSS15, TP53I11, TPPP2, TREM1, TRIM31, TTC16, TXLNB, UGT1A8, UNC45B, UPB1, USP17L2, VPS13B, VSIG2, VWA7, WDR31, WEE2, WIF1, WIPF3,
WNT10B, ZBTB17, ZBTB38, ZC3H11B, ZNF132, ZNF213, ZNF492, ZNF667

Silenced gene: EMILIN3
